# CRCGN017_MCF10A.WT.HP_24H:J15

Organism: Homo sapiens
Source: Harmonizome dataset Carcinogenome Chemical Perturbation Carcinogenicity Signatures
Set type: small molecule perturbation
Association: gene-small molecule perturbation associations by differential expression of gene following small molecule perturbation
Measurement: gene expression by L1000 assay

DMSO perturbation at 24 h in MCF10A.WT.HP (Carcinogenome)

Increased expression (13):
AKT1, STAP2, CCNA1, SNAP25, SPAG4, ABCC5, WIF1, KDM5A, MINDY1, STMN2, FAT2, BAHCC1, ALDOC

Decreased expression (17):
COG2, CAB39, AKR7A2, ADI1, SHC1, GLRX, DYNLT3, SMNDC1, AKR7A3, RGS2, HS2ST1, GDF15, MSN, CIAPIN1, COTL1, ANKRD10, BPHL
